ARX
Homo sapiens, Harmonizome dataset CM4AI KOLF21J CRISPRi Gene Perturbation Atlas

Set type: gene perturbation
Association: gene-gene perturbation associations by differential expression of gene A following perturbation of gene B
Measurement: gene expression by RNA-seq

Increased expression (267):
APLN, KLF1, DUSP8, HYKK, ECM1, GABRA1, SLC17A8, EPHA10, KLK6, PGLYRP1, LRRK2, COL17A1, ISL2, RIMBP2, CYS1, GLT6D1, LMOD2, TOPAZ1, MAPK11, AKR1C8, GJB3, MINDY4B, CRYGN, CHRNA10, KRTAP5-11,
ASB15, NWD2, ARSH, RTL5, C11orf96, ZMYND15, UCN, GNLY, RASL10A, TNFRSF13B, ZNF503, CELF6, OSGIN1, SPINK4, FAM167A, PCDHB8, PI16, TXNDC8, PRICKLE4, SERPINE3, CRISP2, CABS1, NOTUM, GNAT3, NEUROG2,
TMPRSS7, MUC22, CRYGA, B3GNT6, BFSP2, SLC37A2, RFPL3, OR2W3, GIMAP7, GJA10, CDKN2B, CORO6, DAPP1, FETUB, PLCH2, PRL, GPR26, ADAD2, BHMT2, SLC6A18, SPATA31F3, ROPN1B, AVPR1B, HTRA4, SLC2A5,
KLHDC7B, ABCC12, SMPX, MYL10, OR52E5, UGT2B7, DYNLRB2, SLC7A13, VSIR, ZC3H11C, WASL-DT, CSP2, REELD1, PRRT1B, SMIM35, MUCL3, TENT5D, CFAP157, JAML, CCN4, TRIOBP, GATA1, TUBA4B, PCDHB10, OASL,
PCDHA7, ACTL10, LIPJ, H3-5, ISM2, TBX20, WEE2, PLVAP, SRL, CYP3A4, ZIC4, IL16, GDF9, PLEK2, SAA1, TCF23, INSRR, C1QL2, CFAP45, TBX3, SLC45A2, IL4, SIX2, SCN3A, C11orf91,
CLRN1, CTAGE4, CPSF4L, GOLGA6B, LAIR1, TRADD, NPHS2, PSKH2, ERICH4, GP1BA, C9orf50, TCF21, HSPB7, FCN3, RASGEF1B, CMTM5, DYTN, TIGIT, MBOAT4, TRIM50, IFITM5, MYH7B, HMGB4, ALDH3A1, FAIM2,
GPR150, LAMB4, DKK1, MB, GOLGA8K, SEL1L2, PRTN3, EGR3, PCDHGB4, PTPN20, PRR33, TG, NTN5, CDH17, DLX5, CTSF, GOLGA8R, NPB, LPA, NEUROD4, CHTF8, APOL6, ZNF648, GALNT15, IRX1,
KCNH3, GPATCH11, SMCO3, LHB, ADGRG4, MLC1, PCDHGA11, TSSK1B, GALR2, ACTR3C, TSHZ1, FUT6, TMEM52B, LGALS4, TRPC5OS, RRH, CPNE5, WNT3A, NOTCH4, CDK5, ENTPD7, ALPK2, SSR3, TRAF7, OTULINL,
AFAP1, ARL11, RGS7, ASAP1, GLCE, RPS6KC1, MYO5C, ARMC9, CTSB, RNPEPL1, ING1, GPR149, USP33, REXO2, ZC3H4, OR2A7, PDZD9, TSR3, NCOA6, SLIT3, STIMATE, SLC61A1, PINK1, EEF1A1, SLC6A9,
HTR3E, TOP2A, PDE4D, TLK2, CALY, RUFY4, RP1, SLC5A4, BHMT, FOXJ1, TMED6, FBP2, EHBP1L1, ZSCAN22, PABPC1, BUB1B, NIT1, MRI1, TMEM259, TRIML2, DEPTOR, C19orf47, ZSCAN5A, TTC9, DYNLL2,
JPT1, RAB6B, ACOT8, TMEM39B, FRAT2, KIF23, PRKG2, SKIC2, MYD88, H1-1, STX8, PEX11A, PLOD2, THAP3, NBAS, SLC12A2, PHF21B

Decreased expression (114):
- APLP2 (amyloid beta precursor like protein 2)
- TAS2R30 (taste 2 receptor member 30)
- LBHD1 (LBH domain containing 1)
- ARPC5 (actin related protein 2/3 complex subunit 5)
- FAM86B2 (family with sequence similarity 86 member B2)
- SLC46A2 (solute carrier family 46 member 2)
- TAS1R1 (taste 1 receptor member 1)
- LGSN (lengsin, lens protein with glutamine synthetase domain)
- SPINT4 (serine peptidase inhibitor, Kunitz type 4)
- GALNT9 (polypeptide N-acetylgalactosaminyltransferase 9)
- THEM6 (thioesterase superfamily member 6)
- EMCN (endomucin)
- TLDC2 (TBC/LysM-associated domain containing 2)
- SPAG6 (sperm associated antigen 6)
- LVRN (laeverin)
- SLC5A9 (solute carrier family 5 member 9)
- RNF17 (ring finger protein 17)
- TMPRSS11F (transmembrane serine protease 11F)
- KCNE1 (potassium voltage-gated channel subfamily E regulatory subunit 1)
- SCN10A (sodium voltage-gated channel alpha subunit 10)
- LRRC61 (leucine rich repeat containing 61)
- AVP (arginine vasopressin)
- RASSF6 (Ras association domain family member 6)
- LAMP3 (lysosome associated membrane protein 3)
- PRSS51 (serine protease 51)
- CARMIL3 (capping protein regulator and myosin 1 linker 3)
- SMIM38 (small integral membrane protein 38)
- DCAF12L1 (DDB1 and CUL4 associated factor 12 like 1)
- ANKRD63 (ankyrin repeat domain 63)
- DCAF12L2 (DDB1 and CUL4 associated factor 12 like 2)
- ABTB3 (ankyrin repeat and BTB domain containing 3)
- ALKAL1 (ALK and LTK ligand 1)
- LY6G6D (lymphocyte antigen 6 family member G6D)
- YPEL4 (yippee like 4)
- IFT52 (intraflagellar transport 52)
- HEMK2 (HemK methyltransferase 2, ETF1 glutamine and histone H4 lysine)
- MBD4 (methyl-CpG binding domain 4, DNA glycosylase)
- C1R (complement C1r)
- H4C1 (H4 clustered histone 1)
- KCNH1 (potassium voltage-gated channel subfamily H member 1)
- CKMT1A (creatine kinase, mitochondrial 1A)
- ZNF595 (zinc finger protein 595)
- OXTR (oxytocin receptor)
- BSN (bassoon presynaptic cytomatrix protein)
- PAN3 (poly(A) specific ribonuclease subunit PAN3)
- RHBG (Rh family B glycoprotein)
- LIAT1 (ligand of ATE1)
- CAMSAP1 (calmodulin regulated spectrin associated protein 1)
- COL25A1 (collagen type XXV alpha 1 chain)
- PBXIP1 (PBX homeobox interacting protein 1)
- C22orf23 (chromosome 22 open reading frame 23)
- C3orf70 (chromosome 3 open reading frame 70)
- NOP58 (NOP58 ribonucleoprotein)
- ZNF572 (zinc finger protein 572)
- WIPF2 (WAS/WASL interacting protein family member 2)
- SH3RF2 (SH3 domain containing ring finger 2)
- KLHL35 (kelch like family member 35)
- MAP6 (microtubule associated protein 6)
- ATXN7L2 (ataxin 7 like 2)
- CLPSL1 (colipase like 1)
- ST3GAL1 (ST3 beta-galactoside alpha-2,3-sialyltransferase 1)
- ZNF569 (zinc finger protein 569)
- XKR4 (XK related 4)
- TMEM53 (transmembrane protein 53)
- FCGRT (Fc gamma receptor and transporter)
- SIPA1L3 (signal induced proliferation associated 1 like 3)
- PIK3R5 (phosphoinositide-3-kinase regulatory subunit 5)
- NDC80 (NDC80 kinetochore complex component)
- DENND4B (DENN domain containing 4B)
- TGDS (TDP-glucose 4,6-dehydratase)
- OVOL1 (ovo like transcriptional repressor 1)
- MXRA5 (matrix remodeling associated 5)
- SLC30A10 (solute carrier family 30 member 10)
- FBXO10 (F-box protein 10)
- B2M (beta-2-microglobulin)
- TRMT2A (tRNA methyltransferase 2A)
- MAFG (MAF bZIP transcription factor G)
- AR (androgen receptor)
- CMTR2 (cap methyltransferase 2)
- ZNF232 (zinc finger protein 232)
- S100A11 (S100 calcium binding protein A11)
- HPRT1 (hypoxanthine phosphoribosyltransferase 1)
- UPK2 (uroplakin 2)
- SH2D5 (SH2 domain containing 5)
- USP1 (ubiquitin specific peptidase 1)
- PITRM1 (pitrilysin metallopeptidase 1)
- IFT74 (intraflagellar transport 74)
- ELMOD1 (ELMO domain containing 1)
- TNFAIP3 (TNF alpha induced protein 3)
- RASGRP3 (RAS guanyl releasing protein 3)
- RSPO2 (R-spondin 2)
- COMMD3 (COMM domain containing 3)
- FRZB (frizzled related protein)
- CCND3 (cyclin D3)
- SELENOP (selenoprotein P)
- NIPSNAP2 (nipsnap homolog 2)
- OXCT1 (3-oxoacid CoA-transferase 1)
- CHEK1 (checkpoint kinase 1)
- VPS54 (VPS54 subunit of GARP complex)
- MAP2K2 (mitogen-activated protein kinase kinase 2)
- NT5DC3 (5'-nucleotidase domain containing 3)
- SLC16A3 (solute carrier family 16 member 3)
- PPP1R36 (protein phosphatase 1 regulatory subunit 36)
- TMEM79 (transmembrane protein 79)
- ODAD1 (outer dynein arm docking complex subunit 1)
- SLC34A2 (solute carrier family 34 member 2)
- WSCD2 (WSC domain sialate O sulfotransferase 2)
- DIPK1A (divergent protein kinase domain 1A)
- RNF216 (ring finger protein 216)
- FLT1 (fms related receptor tyrosine kinase 1)
- AK7 (adenylate kinase 7)
- RELL1 (RELT like 1)
- ZFC3H1 (zinc finger C3H1-type containing)
- PRKCG (protein kinase C gamma)
